Gene set: CPC009 PC3 6H-BRD-K55722623-10.0
Species: Homo sapiens
Database: Enrichr library LINCS L1000 Chem Pert
Set type: genes differentially expressed after treatment with a drug or compound
Resource: https://clue.io/

Up-regulated or higher (30):
IGHM BBX LAP3 EML3 ZNF586 ALDOB CDHR1 BSPRY HOMER2 HNF4G CENPC ADH5 NREP HSP90B1 AKAP9 CLCNKB POLD4 BNC2 CRY2 ERLIN1 DVL1 MARS1 HLTF PHGDH UBE2C
DICER1 APOE PTK2B BCAT2 AKAP8L

Down-regulated or lower (20):
- ACSBG1 (acyl-CoA synthetase bubblegum family member 1)
- ADAMTS7 (ADAM metallopeptidase with thrombospondin type 1 motif 7)
- ARID5B (AT-rich interaction domain 5B)
- ATF1 (activating transcription factor 1)
- ATP2B1 (ATPase plasma membrane Ca2+ transporting 1)
- ATRX (ATRX chromatin remodeler)
- BBS10 (Bardet-Biedl syndrome 10)
- CCNC (cyclin C)
- CD52 (CD52 molecule)
- CHRNG (cholinergic receptor nicotinic gamma subunit)
- COPS7B (COP9 signalosome subunit 7B)
- CTTN (cortactin)
- DDX3X (DEAD-box helicase 3 X-linked)
- DLEC1 (DLEC1 cilia and flagella associated protein)
- HNRNPH3 (heterogeneous nuclear ribonucleoprotein H3)
- LSR (lipolysis stimulated lipoprotein receptor)
- MAPKAPK2 (MAPK activated protein kinase 2)
- MTCL1 (microtubule crosslinking factor 1)
- NOS3 (nitric oxide synthase 3)
- NUS1P3 (NUS1 pseudogene 3)
